CRCGN015_MCF10A_48H:M12
Homo sapiens, Harmonizome dataset Carcinogenome Chemical Perturbation Carcinogenicity Signatures

methylhydrazine sulfate 11.2 um perturbation at 48 h in MCF10A (Carcinogenome)

Set type: small molecule perturbation
Association: gene-small molecule perturbation associations by differential expression of gene following small molecule perturbation
Measurement: gene expression by L1000 assay

Increased expression (6):
MAMLD1, TAC4, KIF5C, CDK7, BAZ2B, C1GALT1C1

Decreased expression (9):
- ENOPH1 (enolase-phosphatase 1)
- S100A8 (S100 calcium binding protein A8)
- DHRS7 (dehydrogenase/reductase 7)
- MAFF (MAF bZIP transcription factor F)
- PLK2 (polo like kinase 2)
- PSMD2 (proteasome 26S subunit ubiquitin receptor, non-ATPase 2)
- CXCL14 (C-X-C motif chemokine ligand 14)
- ZMIZ1 (zinc finger MIZ-type containing 1)
- MXRA8 (matrix remodeling associated 8)
